Organism: Mus musculus
Source: Enrichr library Drug Perturbations from GEO
Set type: genes differentially expressed after treatment with a drug or compound
Resource: http://www.ncbi.nlm.nih.gov/geo/

Up-regulated or higher (306):
Maea Maged1 Rplp1 Ywhaz Ddx39b Pkm Cct3 Mapk6 Strap Cxcl12 Dhrs1 Rpl41 Abcf1 Arg1 Plk2 U2af1 Srsf2 Bltp3a Timm13 Marchf5 Gsk3a Nhp2 Synpo Gsto1 Snrpb
Cfl1 Fkbp1a Park7 Akt1 Ube2v1 Pdcl3 Hoxa1 Eno3 Hspe1 Txnrd1 Tgfb1i1 Sf3a2 Cdc20 Tgif2 Pcbp2 Ilkap Krt18 Cox17 Cox7c Chd4 Adh5 Atp5f1a Manf Slc7a5 Trim28
Krt8 Mtx2 Shroom3 Srm Rpl34 Lars1 Cyp26a1 Phf5a Rnf141 Chtf8 Egln1 GM19286 Spats2 Pdia4 Hdgf Rpl18 Pfdn2 Ca2 Col7a1 Nectin2 Ppm1g Psmb3 Slc3a2 Erdr1x Cox5b
Gar1 Trim27 Krt20 Prdx6 Bin1 Eng Morf4l2 Fzd2 Tbc1d1 Cdkn2b Ruvbl2 Rpl8 Pmp22 Myl7 Rdx Poldip2 Foxc2 Ilk Dusp9 Selenoh Odc1 Stmn4 Ctsl Cadm1 Ube2n
Rhoc Rpl5 Rsl1d1 Anp32b Eif4a2 Ndufs2 Slc2a1 Uqcrq Etv2 Wdr1 Cct7 Eif3l Tnnc1 Mdk Tkt Atf4 Ndufa5 Sod1 Dlk1 Higd2a Mtch2 H2ax Gpx3 Krt19 Npepps
Eif4a3 Rps2 Tars1 Kdelr1 Pabpn1 Rhob Tsr1 Igf2 Tnfaip8 Vamp8 Ptp4a1 Mrfap1 Gas5 Myh9 Lmo2 Snx3 Plat Rack1 Pum3 Jund Rps16-ps2 Brk1 Rab5if Rab5c Ranbp1
Ldlr Ssrp1 Sdhaf1 Rbp1 Emg1 Eno1b Tubb5 Ndufs6 Fbl Alyref Psph Hoxb1 Gpc1 Slc39a7 Arhgdia Cyth2 Dusp6 Serpinh1 Ppdpf Ifrd1 Myl4 Sinhcaf Hspa9 Rnasek Slc38a4
Dnaaf10 Hsp90ab1 Ahcy Banf1 Prpf19 Fscn1 Wars1 Stoml2 Gpn1 Hmgn1 Skap2 Errfi1 Gas1 Mthfd2 Tcf7l1 Tsc22d1 Capzb Atp6v0c Ppp1r14b Atp5mk Senp3 Arf4 Ctps1 Larp1 Rps10
Eprs1 Romo1 Col1a1 Csn3 Mrps18b Prmt1 Igdcc3 Hoxa5 Clptm1 Psma5 Gnl3 Ppp2r1a Tsnax Psma4 Cdca7l Cul1 Ptpa U2af2 Fam120a Hspd1 Fkbp4 Srsf9 Tnpo2 Aimp1 H19
Rnf10 Rsl24d1 Ccdc6 Eif1 Edn1 G3bp1 Scd2 F11r Ski Mfge8 Pbx1 Txn2 Nutf2 Otud7b Rrs1 Rhou Fam171a1 Crabp2 Impdh2 Spsb1 Phb2 Mdm2 Mybpc3 Pdlim1 Gdi1
Nucleolin Rev3l Unc50 Tspan9 Plk3 Psmc2 Psmb7 Utp14a Nomo1 Dnajc9 Rnf181 Tpm1 Cars1 Znrd2 Hadhb Nop56 Dhrs3 Zc3h14 Cldn4 Rps3 Sumo3 Midn Krt7 Rin2 Ybx3
Tpt1 Cask Surf2 Fdps Eif3g Gart Marcksl1 Utp4 Apex1 Amot Mrpl16 Fam107b Ctbp1 Pabpc1 Lta4h Rbm8a Rbm17 Schip1 Rab34 Hnrnpr Kansl2 Timm23 Rpl13a Prmt2ip Plin2
Cdk4 Ppid Exosc7 Arf1 Hoxb5 Rps11

Down-regulated or lower (294):
Serp1, Zfand6, Atg12, Maged2, Socs2, Nsa2, Anapc4, Rpl19, Marcks, Thbs1, Tmx1, Rpl3, Calu, Emp1, Cript, Prdx4, Vcl, Ube2g1, Arl6ip1, Psmd4, Actr3, Gdi2, Kctd12, Sgce, Dync1h1,
Cog6, Lats2, Lpp, Acly, Rps15a, Kctd10, Tram1, Lamp1, Id1, Lgals1, Cltc, Rpl21, Dstn, Tpi1, H2ac6, Arxes2, Efnb2, Sfr1, Wls, Nae1, Oga, Rps26, Rps27rt, Atp6v0d1, Actc1,
Prnp, Col1a2, Rps6, Itgav, Ndufb5, Zic1, Atp5po, Sptlc1, Rflnb, Ybx1, Smad4, Vbp1, Rsu1, Xpr1, Septin7, Ptma, Sypl1, Col4a1, Gm11353, Srsf6, Gm14326, Atp6v0e, Hif1a, Vps4b, Ndn,
Sec61g, Cul3, Rasa3, Gnb2, Eif3k, Vmp1, Nrip1, Serpinb6a, Dnajc10, Ss18, Nckap1, Wbp1l, Serinc3, Hspa5, Igf2bp1, Rtn4, Rps23, Stmn1, Aco2, Myl12b, Uhrf1, Rps5, Degs1, Eef2, Tuba1a,
Vcan, Basp1, Rpl7, Fkbp9, Npc2, H2az2, Fabp7, Hmgn5, Ccn2, Tmod3, Elob, Rps27a, Psmc1, Sqstm1, Zfp644, Rpl10a, Ahnak, Sox2, Gps1, Sat1, Rbm3, Nras, Cnn1, Mest, Ckb,
Sh3bgrl, Acta2, Klf6, Matr3, Sugt1, Snx6, Cyfip1, Pttg1ip, Gsn, Cdc6, Cst3, Timm17a, Atp1b3, Smarcc1, Eef1a1, Rdh11, Vps35, Saraf, Ext1, Cd24a, Prdx1, Lamp2, Lims1, Sae1, App,
Ndufa9, Smim48, Timp3, Rps28, Txndc9, Myadm, Ramac, Lrpprc, Col5a2, Pdha1, Pgrmc1, Cnn3, Laptm4b, Id3, Anxa2, Anxa1, Igf1r, Anapc5, Ddah2, Ubb, Prkar1a, Tubb3, Cdkn1c, Smdt1, Clic4,
Fst, Glipr2, Cited2, Qars1, Rps7, Cox7a2l, Cachd1, Gnai3, Rpl13, Fn1, Ppic, Osbpl5, Kras, S100a10, Csrp2, Kdm3a, Actg2, Tubb2a, Dlx1, Rpl23a, Snx4, Itm2a, Arpc2, Gm4354, Rpsa-ps10,
Crip2, Bgn, Tmsb4x, Cbfb, Lmna, Gm10845, Acaa2, Bnip3l, Sgk1, Nrep, Cks1b, Rpl37, Pfn2, Ei24, Rsrp1, Abcg2, Actb, Hmgb3, Mllt3, Gga2, Itm2b, Psmc6, Bud31, Ccng2, Psmc3,
Grcc10, Pea15a, Serpine2, Tagln, Bach1, S100a6, Cct5, H3f3a, Ube2r2, Psme4, Pdrg1, Pja1, Slc39a6, Clic1, Tpbg, Hmgcs1, Eif3m, Cdh2, Ldha, Sptbn1, BC094435, B2m, Hsd17b4, Eif2s3x, Tmem165,
Tceal9, Fermt2, Ndfip1, Rgs16, Psma2, Acta1, Cstb, Tmsb10, Tnc, Tubb3-ps1, Rab18, Fth1, Brox, Msn, Itgb1, Dnaja1, Tnpo1, Jpt1, Hmgb1, Rcn1, Npm1, Gap43, Glrx3, Nr2f1, Mcam,
Cd63, Psma3, Pls3, Plp2, Tmem123, Actg1, GM19558, Hspb2, Zfp207, Mfsd1, Hnrnpk, Sf3b6, Calm1, Gm11847, GM20341, Cox6a1, Gm15772, Fzd3, Psmd7

Gene set: Retinoic acid 444795 mouse GSE1588 sample 3633
Study: GSE1588
